Organism: Homo sapiens
Source: Enrichr library RNAseq Automatic GEO Signatures Human
Set type: genes differentially expressed between conditions of a GEO RNA-seq study

Up-regulated or higher (250):
NPTX2, PRSS30P, TMEM132B, MTUS2, RASA4B, CADM1, RRM2, PPP1R1A, S100Z, STAT5A, MECOM, LBH, SERPINI1, SLC16A12, KLF11, GNAZ, MAFA, PLAGL1, ANTXR2, SCML2P1, MAGEA12, GATD3, ROR2, FCGBP, WI2-1896O14.1,
STRA6, SACK1E, HPGD, KIF19, ABCB4, LDHB, PITPNM1, SLC36A1, ATP6V1B1, SCIN, CD44, CCDC88B, TSPYL5, CDK14, E2F6, MTCO1P12, PTGS2, SAMD5, ARSD, SAT1, NPHS1, RIN2, LIPC, CYRIA, STX3,
ZIK1, ID2, BMP5, ENPP2, CDH17, CDHR2, HAP1, UNC5A, PCDHA8, CACNG4, LLNLR-285B5.1, ANXA10, ST6GAL1, CEACAM1, PLA2G4A, BBS1, SGK2, CDH2, CAMKV, TMX4, KCNQ2, NECTIN1, CDH16, NBPF3, MYO7B,
SLC6A19, ROBO3, ABCC6, CD24, RXRA, PCDHGB4, NPAS3, PON3, ADGRG2, CABLES1, FER1L5, FTCD, NAA40, BMF, LRP5, VIL1, MAP4K2, KIAA0319, DLG2, C2CD2L, CYP1A1, EEIG1, PTPN20, USP27X, NOL4L,
IFT140, PTPRH, CST3, DNMT3A, ZNF542P, DPYSL5, ATP6AP2, LINGO1, LAPTM4A, MYO7A, TSHZ1, IGFBP5, LRATD1, DAGLA, PDGFD, HMGCLL1, PTGDR2, MGAM, LMO2, CPQ, RPL9, PRKX, NHERF4, GUCY2C, CYSRT1,
COL4A2, IQSEC3, EFNB1, DACH2, MYOM3, NTM, FOCAD, SELENOP, FAR2P2, INPPL1, ADAMTS2, RAB17, MEIS2, TMEM18, VWA5A, EMID1, B3GAT1, SIX6, CRIP2, PTPRN2, LRP11, KLHL29, MAP6, CPSF7, SPOCK2,
ETS1, KCND1, GRM4, RP11-61L23.2, KIAA1614, MTSS2, SACK1F, PPP2R2C, TRPM2, DYNLT3, SIRPA, RHOU, ECEL1, PUDP, MAGEL2, FAM3B, CLU, TNFRSF11A, CYYR1, MACIR, NFIX, IGSF9, SH3TC1, AGPAT2, ATP2C2,
NBAS, USH1C, ORAI2, ZNF468, RAB36, PRODH, MFAP4, SPTBN2, CEBPZOS, RGS4, EGFL7, DMTN, HADH, ABAT, AMACR, NEDD9, MAGEA9, FADS1, ZSCAN18, ALOX5, C2orf72, EMC10, YWHAQ, AK7, FGFR3,
HSD17B11, PLEKHG6, CXCL12, NMRAL1, NDRG1, PNMA3, RXRG, PACSIN3, SLC37A4, TTC12, SGSM1, C22orf42, GCK, MDGA1, RASA4, LRATD2, TRIM29, SMOC1, DTX1, COL22A1, SLC12A7, SLC18B1, ATG16L2, CYS1, LOXL3,
GRIA4, HIF1AN, PTGR3, ZNF28, CHGB, ZFTA, GABRA3, UGT2B7, CLDN18, MAPK13, CDH22, PCSK2, NNAT, THRA, NPR1, CMPK2, KNDC1, ISX, GPR160, ANKS4B, PLIN2, LTBR, XK, SPEG, PRODH2

Down-regulated or lower (250):
ABCC4, ABCC5, ABCC8, AC011043.1, AC244489.1, ADAMTS1, ADAMTS5, ADGRB2, ADGRL2, AFF3, AGR2, AKAP12, AKR1C3, ALCAM, ALDOC, AMH, ANGPT2, ANKS6, ANO3, ANTXR1, ARK2C, ARRDC2, ASCC3, ASCL1, ASIC1,
ATCAY, BAALC, BACE2, BHLHE22, BLVRA, BUB3, C1QL3, C2CD2, CA10, CALD1, CAMK1D, CBS, CCDC3, CCDC71L, CCDC78, CDH12P2, CDH3, CDKN1A, CDR2L, CH507-9B2.3, CH507-9B2.5, CHST11, CNKSR3, COL21A1, COL2A1,
CORO2A, COXFA4, CPXM1, CRYBG2, CSGALNACT1, CTHRC1, CUEDC1, DBNDD2, DCBLD1, DCC, DHRS2, DNASE2, DUSP16, EEPD1, EFNB3, EIF2AK1, ELAPOR1, EPB41L4A, EPHA4, ERMN, ESPNL, ESRRG, ETS2, FAM171A1, FBXL7,
FBXW7, FGF11, FHL1, FKBP11, FLNA, FLRT2, GAD1, GALNTL6, GAP43, GARS1, GC, GCG, GFRA1, GFY, GJC1, GLDC, GNG7, GPR119, GPX2, GPX3, GRIN3A, GSTT1, GTF2H2, GTF2H2B, GUCY1B1,
H2AC6, H3-3B, HEG1, HIP1, HLA-B, HOPX, IAPP, IL17RB, INF2, INSYN2A, IRX1, IRX2, IRX2-DT, ITGA7, JPH3, JUN, KCNC1, KCND3, KCTD15, KIF18B, KIF26B, KRT15, KRT19, L3MBTL4, LAMA3,
LAMB2, LARP4B, LGI2, LITAF, LOC102724560, LPAR2, LRP4, LRRC59, LTK, LXN, MAMLD1, MAP2K3, ME3, MGLL, MIMS2, MPP2, MT2A, MYCN, NACAD, NAIP, NBL1, NDRG2, NET1, NID1, NPC1L1,
NPFFR2, NPNT, NPY, NRN1, NRP1, OCA2, OLFM1, OPRD1, PAX4, PCDHGA6, PDE6B, PDK4, PFKFB3, PHGDH, PITX2, PLCD3, PLK2, PLPP3, PLPPR5, PODXL, POU4F1, POU4F2, PPP1R16B, PRDM5, PREX1,
PRKCQ, PRLHR, PROM1, PRPH, PRSS23, PTER, PTGER3, PTGFRN, RAB34, RAI14, RASGRF2, RASL10B, RBM17, RCAN2, RET, RGS9, RIMS3, RIMS4, RIPPLY3, RNF150, RNF157, RP11-299H22.3, RSU1, SCD5, SCG5,
SCGN, SDC4, SEL1L3, SERINC2, SERTM2, SETD7, SH3BGRL, SHOX2, SIX2, SKOR2, SKP2, SLC1A5, SLC35F1, SLC43A3, SLC44A5, SLC7A3, SLIT1, SLITRK6, SMAD1, SOX2, SPOCK1, SRRM4, SST, ST6GALNAC5, ST8SIA5,
STC2, SUN1, SYNGR1, SYNPO, SYT1, TBCD, TBX2, TCERG1L, TERT, TGIF2, THUMPD2, TMEM176A, TMEM176B, TMEM200C, TMOD1, TP53, TP73, TRIM14, TRPM5, U2AF1, UBE2L6, UCN3, VIM, VWDE, WFDC2

Gene set: Gabab Pancreatic Beta Islets GSE155482 1
Study: GSE155482
